Gene set: NSD1
Species: Homo sapiens
Database: Harmonizome dataset LINCS L1000 CMAP CRISPR Knockout Consensus Signatures
Description: nuclear receptor binding SET domain protein 1. This gene encodes a protein containing a SET domain, 2 LXXLL motifs, 3 nuclear translocation signals (NLSs), 4 plant homeodomain (PHD) finger regions, and a proline-rich region. The encoded protein enhances androgen receptor (AR) transactivation, and this enhancement can be increased further in the presence of other androgen receptor associated coregulators. This protein may act as a nucleus-localized, basic transcriptional factor and also as a bifunctional transcriptional regulator. Mutations of this gene have been associated with Sotos syndrome and Weaver syndrome. One version of childhood acute myeloid leukemia is the result of a cryptic translocation with the breakpoints occurring within nuclear receptor-binding Su-var, enhancer of zeste, and trithorax domain protein 1 on chromosome 5 and nucleoporin, 98-kd on chromosome 11. Two transcript variants encoding distinct isoforms have been identified for this gene. [provided by RefSeq, Jul 2008] (NCBI Entrez Gene Database, 64324)
Link: https://ncbi.nlm.nih.gov/gene/64324
Set type: gene perturbation
Association: gene-gene associations by differential expression of gene A following perturbation of gene B
Measurement: gene expression by L1000 assay

Increased expression (249):
IFI27 TUBB6 KRT19 CCN2 EFHD1 MAGEA3 MFAP5 GPNMB CDC20 TFRC DEFB1 KRT17 ENPP2 EZR AMDHD2 ASPN MMP11 GAS6 CXCL13 CA2 CRABP2 MCOLN1 ISLR KRT18 SPRED2
RGCC ATF3 P2RX5 KLF6 ACP5 PEG10 CSRP2 SH3BP4 COMP CTSZ LUM TCTA ISG20 ZBED2 ABCC5 MXRA5 EMP1 EPCAM PLK1 ACTA2 SPP1 KRT16 KRT14 CYB5R2 PALLD
BTG3 COL11A1 B3GNT2 CMAHP MAGEA12 FOLR1 SCGB1D2 EIF4A3 OAT MX1 HOXC10 XPO7 C1QB DYNLL1 ZDHHC6 PPFIA1 AKAP8 GLS UPP1 QPRT HOXC6 PCOLCE CLIC5 AHNAK ALDH1A2
DHRS11 SMYD2 POU2AF1 CLTB RRAGD APOE SERPINA5 COL10A1 SLC20A1 SIK1 BHLHE41 UBE2S PFKP CHN1 CCNA2 ATP6V1C1 CPB1 IRF6 MT1G KRT7 DUSP5 THY1 BAD FOSB SERPING1
LHFPL2 NEAT1 RND3 TMEM135 ACAT1 INHBA C1QA FYN LTBP2 LMO2 POSTN EVA1B KLK10 MAB21L2 LAMP5 TM4SF1 MOSPD1 BRMS1 GPC3 SMCO4 HAPLN1 SEPTIN11 EMX2 HACD2 DSP
YIF1A EGFL6 FIS1 ARID4A YWHAH MAN1A1 RBMS1 MUC16 TXLNA SPINT1 CLDN10 MUC5B S100A14 IL6R JPT1 RAB38 MRPS30 ISG15 FARP1 ASNS SLC39A4 CHMP6 MDK SCGB2A1 CDCA4
PDCD10 RSAD2 LASP1 GRAMD2B TXN MGLL MIR22HG TNS1 MS4A12 HMOX1 TOX MGP PNN CCL18 SMAD7 SERTAD2 ZNRD2 PEX2 NDUFV1 TMEM176B GLOD4 SPINT2 DDX39A CDH1 GAS1
RHOF SPHK1 PLXND1 PIM1 AGPS E2F2 CYP27B1 CDR2 CFAP20 DDA1 FKBP1B AQP8 PER2 PPP1R15A CTSA FRMD4B LIMS1 WT1 VCAM1 ASS1 SPTAN1 SDC1 SINHCAF CRIP1 SNRPB
KLK6 SOSTDC1 DRC9 YES1 MT1E DAB2 SLC31A2 ZNF185 SUGCT TMEM243 DLAT COMMD4 CEL MAGEA1 PLTP CLDN8 REXO2 LAMP3 CXCL14 DNAJB2 KRT6B OSBPL1A COL2A1 MREG DNAJC6
AKR1C3 RBM47 ALDH18A1 SNAP25 MYO1D OSR2 NFKBIB HSD17B2 CHGB HMGB3 THBS2 EGR1 DUSP7 KLK5 SUSD6 ELF5 ZNF706 HSP90AA1 SLIT1 PMP22 IVNS1ABP FOXD1 GPRC5A GPX7

Decreased expression (250):
S100A8, APOD, PCP4, TCN1, CREB1, RTN1, ATP1A2, BASP1, PSIP1, PRKAR2B, S100A9, SRGN, DEGS1, SORBS1, FCN1, ZFP36L1, LTF, CSGALNACT1, CX3CR1, CYP39A1, PPBP, NUCKS1, RNASE2, CYBB, TXNIP,
OLFM4, PTPRZ1, CDC25B, GPM6A, FPR1, ABCC3, LRP4, CEMIP, CCDC92, CYP1B1, LCN2, LYZ, C2CD2, PRUNE2, TIMP4, CFD, CXCL8, ARHGAP6, ALDH3A2, DES, NAMPT, LMO3, IL7R, PKIA, ANXA10,
SCD5, AGR2, DUOX2, NELL2, BPHL, RRAGA, FCER1A, ALOX5, PF4, ATP10B, SRC, CST3, MANSC1, NFE2L3, ALDH6A1, PLP1, PCCB, AZGP1, PEX11A, DMD, CLC, TGFBR2, PID1, TNIK, PRKCA,
TFPI2, SLC16A4, GPM6B, CHI3L1, DCHS1, GPR65, REEP1, CNPY3, SNCA, OPHN1, ACP3, TLR4, CXCL3, PBX1, HS2ST1, TARP, ERAP2, TOB1, CXCL1, RPS4Y1, GFPT2, PLEKHB1, ZBTB18, SERPINE2, LRIG1,
LPAR6, SYNM, TCEAL2, TMEM158, SYT11, FHL1, GAP43, MARCKSL1, PIK3R1, MMP1, RTN2, NACC2, RGS17, NQO2, HBB, ALDH2, TESC, KRT10, APMAP, SVIL, HSDL2, ADCY1, KCND3, MTARC1, TMEM63A,
MAP3K5, LCP1, EREG, MNDA, GNMT, SV2A, PLA2G2A, TFF1, ID1, DEFA4, PAK1, FCGR2A, RXRA, WDR7, IL33, PLOD2, S100B, AP1S2, RNF167, DIRAS3, DEK, MORF4L1, KYNU, TGFBR3, RCBTB2,
DDX11, R3HDM2, PPM1H, EPHA4, NUDT4, NLGN4X, TKTL1, ADIPOQ, NKX3-1, LGR5, MLPH, NDRG3, NMB, LST1, CKAP4, RNF128, ARNT2, APBA2, MPDZ, DEFA6, AQP3, BEX3, TM7SF2, KLK3, KLRB1,
PCSK1, FYB1, NSG1, FCGBP, PLN, SLCO1B3, CD9, PNMA2, PARK7, STON1, S100A12, FGR, TMEM260, ERBB3, GLIPR1, KRCC1, GAD1, PHLDA1, FABP7, ITGB3, COXFA4, CST7, KCNMB1, CCL2, SH3BGRL,
AKT3, ADAM22, PLIN2, RIT2, C1RL, GNA15, CXCL5, ZBTB20, CDC14B, CLGN, ST3GAL5, FCGR3B, ZNF160, PDIA3, CSF1R, GFAP, ABAT, TENM1, PTP4A3, CFP, TRIM68, SORBS2, GBP1, ZBTB38, RUBCNL,
SYNGR3, TMEM164, ABCA8, NAP1L2, F2R, CKM, H2AZ2, AIF1, CYP1A1, TRIM9, GPX2, TIMM22, POMZP3, DLD, ERC1, EAPP, CDH17, ADAM23, CD302, CPVL, ZIC1, PLIN1, ID4, BCL11B, HMGCS2
